# Heme Oxygenase-1 Immunosuppressive Tumor-Associated GSE148583 1

Organism: Mus musculus
Source: Enrichr library RNAseq Automatic GEO Signatures Mouse
Set type: genes differentially expressed between conditions of a GEO RNA-seq study

Up-regulated or higher (250):
1500009L16Rik, 4930550C14Rik, 6820431F20Rik, Aars1, Ablim1, Abtb3, Ccr9, Acsl3, Adamts1, Ahi1, Akap12, Aldh18a1, Als2, Angptl2, Ank3, Ankrd10, Anks6, Arhgap20, Arl14ep, Arl2bp, Arl4a, Arpp21, Asns, Bank1, Bcat1,
Bcl11b, Bmp7, Btla, Cacna2d1, Camk4, Cbx5, Cbx6, Ccl24, Ccn4, Ccnd2, Cd19, Cd28, Cd3d, Cd55, Cd79a, Cd79b, Cdc6, Cdc7, Cdca7, Cdk6, Chdh, Chek1, Ccr4, Col22a1, Cpeb1,
Ctps1, Cyp51, Dclk3, Ddit4, Ddx21, Cr2, Defb52, Dkc1, Dnah8, Dnajb1, Dnajc6, Dut, Dynlt1b, Elfn2, Elovl6, Erbb4, Esm1, Ets1, Exosc2, Fbln1, Fcer2a, Fcmr, Fjx1, Fkbp4, Galnt12,
Gata3, Gja1, GM10040, Gm15459, Gm16867, Gm2011, GM28285, Gm3055, GM9864, Golm2, H1f1, H1f5, H2-Ob, H2-Q2, H2-T27, H2ac25, H2ac4, H2bc13, H2bc14, H4c11, H4c14, H4c17, H4c2, Hal, Hecw2,
Heg1, Herpud1, Hoxd8, Hsp90aa1, Hspd1, Hsph1, Ide, Ighd, Ighm, Igkc, Iglc2, Ikzf1, Ikzf3, Il9r, Insl5, Rif1, Itm2a, Kcne4, Kcnq5, L3mbtl3, Laptm4b, Lat, Lbr, Lck, Lig1,
Lyz1, Lztfl1, Mars2, Mcm10, Mcm5, Mindy3, Mns1, Mphosph9, Mpp4, Ms4a1, Msh6, Msi2, Mthfd2, Myb, Mylk4, Nckap1, Ndufa12-ps, Nedd4, Nefh, Neo1, Noct, Nolc1, Nop56, Nopchap1, Nos1,
Patj, Pax5, Pbk, Pde4d, Pdzd2, Perp, Phf6, Phgdh, Pomt1, Pop1, Pou2af1, Ppa1, Ppat, Ppbp, Ppp1r16b, Prickle1, Prmt3, Psat1, Ptpn14, Pus7, Rab3gap1, Ralgps2, Rapsn, Rasgrp1, Reep1,
Rhox5, Rnf125, Rpl34-ps1, Rragb, Rrm2, Ryk, S1pr5, Satb1, Scd1, Scd2, Sema6a, Serpinf1, Setx, Sf3b3, Shmt2, Skp1, Sla2, Slain1, Slc16a1, Slc1a4, Slc22a3, Slc2a3, Slc35f2, Slc35g1, Slc38a1,
Slc38a2, Slc38a6, Slc39a6, Slc5a3, Slc6a13, Slc6a9, Slc7a1, Smo, Snx31, Sox4, Sqle, Srm, Stard10, Stard13, Stc2, Stip1, Stk39, Strbp, Syt13, Tars1, Tcf7, Tead1, Tfrc, Thy1, Timd2,
Tmprss11e, Tnfrsf19, Tnik, Tox, Tpm3-rs7, Trap1a, Trgc2, Trgc4, Trgv2, Trim44, Tsr1, Ttll4, Tuba4a, Utp4, Vcan, Wdr31, Wif1, Wrnip1, Xrcc5, Xrcc6, Zbtb40, Zeb1, Zfp365, Zfp462, Zmynd19

Down-regulated or lower (250):
Abcc5, Acod1, Actn1, Adgre1, Afdn, Agap1, Ahnak2, Alas1, Alox15, Alox5, Anpep, Anxa1, Anxa3, Anxa4, Aplp2, App, Asah1, Asph, Atp6v0d2, Axl, Bhlhe41, Bst1, C1qa, C1qb, C1qc,
C1ra, Camk1, Cav1, Cav2, Ccl5, Ccl6, Ccl8, Ccr3, Ccr5, Cd109, Cd180, Cd200r4, Cd209b, Cd24a, Cd300a, Cd300c2, Cd300ld, Cd300lf, Cd302, Cd33, Cd5l, Cd63, Cd68, Cd81, Cd8a,
Cd8b1, Cd9, Cdc42bpb, Cfb, Ch25h, Chil3, Clec10a, Clec12a, Clec1b, Clec7a, Colgalt1, Coxfa4l3, Creg1, Crip1, Csf2ra, Cst3, Ctsd, Ctsk, Ctsl, Ctss, Cxcl16, Cybb, Cyp4f18, Cyp4v3, Cyria,
Dst, Dtnbp1, Entpd1, Eps8, Epsti1, Evl, F5, Fabp4, Fabp5, Fcgr3, Fcgr4, Fgl2, Flnb, Frmd4b, Gatm, Gbgt1, Gbp2, Gbp3, Gbp6, Gbp7, Gbp8, Gcnt1, Gns, Gpnmb, Gpr137b,
Gzmb, H2-DMb1, H2-M2, Hacd4, Cpd, Id2, Idh1, Ifi30, Igf1, Il11ra1, Il12rb2, Il1a, Il2ra, Inhba, Irf1, Itga4, Itgax, Itgb1, Itgb2, Itpripl2, Kcnn3, Kctd12, Klra2, Klrc1, Klrd1,
Klrk1, Lair1, Lgals3, Lgals3bp, Lgmn, Lhfpl2, Lipa, Lpcat2, Lpl, Lrp12, Lrpap1, Lsp1, Ltbp1, Ly6a, Ly6a2, Ly75, Ly86, Lyz2, Mcemp1, Mcpt4, Mcub, Mfge8, Mfsd12, Mgst1, Mical2,
Mmp12, Mmp2, Mpeg1, Ms4a4b, Ms4a6b, Psap, Mtss1, Myo1f, Myof, Naaa, Ncf1, Ncoa4, Nek6, Nhsl2, Niban1, Nkg7, Nlrp1b, Npc2, Ear2, Nrp1, Olr1, P2ry14, Pde3b, Pdgfc, Pdpn,
Pira2, Plac8, Plau, Plbd1, Pld3, Pld4, Plpp3, Pon3, Ppp1r3b, Prcp, Prf1, Pros1, Prr5l, Prune2, Psd3, Ptgs1, Pmp22, Retnlg, Rgs1, Rhoc, Rassf4, Rnf128, Rnf144b, Rnf150, Rnh1,
Rrbp1, S100a1, Samhd1, Sash1, Sdc3, Selenop, Selplg, Serpinb2, Serpinb6a, Serpinb6b, Serpinb9, Serpinb9b, Sgk1, Spp1, Shtn1, Siglec1, Siglecf, Sirpb1c, Slamf7, Slc29a3, Slc41a2, Slc7a2, Slc8a1, Slc9a4, Slpi,
Smpdl3a, Sort1, Stac2, Stat1, Sulf2, Tanc2, Tcf7l2, Tent5c, Tifab, Timp2, Tm6sf1, Tmeff1, Tnip3, Tpp1, Tpsb2, Trafd1, Trav21-dv12, Trbc1, Trbv2, Ttyh2, Ubash3b, Vwa5a, Wfdc17, Wfdc21, Zfp781b

Study: GSE148583
